# MCF7 ENMD-2076 10NM 24H

Organism: Homo sapiens
Source: Enrichr library Sciplex Drug Perturbation Signatures 2025
Set type: genes differentially expressed after treatment with a drug or compound
Resource: https://jaspar.elixir.no/

Up-regulated or higher (497):
SQSTM1, ERGIC2, CLDN4, MACF1, CENPP, WDR44, RIC1, MDM4, NUDCD3, RNFT2, SLC4A2, LMBR1, COX6C, NPEPPS, ARMC1, INVS, TRIP12, PIK3C2A, CDC50A, ATP1B1, STOM, TMED2, TRIO, AEBP2, PTOV1,
DCDC2, BCAR3, PPIB, NFKB1, UBE3A, ABAT, CCNT1, SEC24B, TMCC1, SYCP2, ADAMTS19, VEZF1, SLC24A3, AK1, EMP2, SRRM2, DTNB, TFF1, BECN1, CYB561, PPP1R12B, ARIH2, ARHGAP35, SCAF11, PGR,
PRIM2, MBD5, TMF1, PPM1E, ARHGAP5, DDX39B, MAP4K3, TFAM, ELOF1, KLHL36, PARPBP, PPIF, RAP1B, BRD4, HIPK1, BIRC6, ECI1, TLK2, LGALS12, ARHGAP45, PRPF8, TMEM64, UBN2, YLPM1, ZNRF2,
PDS5A, ARFGEF1, HNRNPF, ARF1, HELZ, ATP8B2, TAOK1, EFL1, EXOC6B, CAMK2G, BMP2K, NFAT5, DIP2B, TOM1L1, GOLGA8B, IGFBP4, USP47, SPCS2, DRAM1, BAZ1B, FIGN, TMEM178B, HOOK2, MB21D2, GNPTAB,
DHCR7, DNASE1, CDC42SE1, MYBL1, CHKA, WAC, SLC22A23, AATF, WDFY3, WIPI2, CERS4, DDHD1, USP34, NSUN4, FBRSL1, DENND2C, PHF3, PSMB5, ITPRID2, XPR1, HACD2, ERC1, TAOK3, RAPGEFL1, CSNK1G2,
KDM6A, MAP3K13, ABCA5, SUCO, FNBP1, BCL2, ZNF43, NCKAP1, HS6ST3, GRINA, PTTG1IP, SFMBT2, NUP58, KRT19, TXNRD1, PPP4R1, VPS13D, TASP1, CDC27, WDR70, RHBDD3, TBL1X, ADGRA3, UBR5, USP12,
VKORC1L1, MUSK, MARVELD3, PPP1R15B, PIKFYVE, SULF2, CKAP4, ECPAS, ATXN7, BCAP31, PRR14L, EXOC2, DAND5, NBEAL1, PRLR, GNAS, MRTFB, HERC4, CXXC5, TMPRSS4, XPO5, TNFRSF12A, PIK3R1, SLC19A2, AHNAK,
MCUB, RBM25, NR6A1, STAG2, STK38, ENPP1, CEP350, FOXK2, PSMA4, SPDEF, RABEP1, TRERF1, GPBP1, PTPN6, ZNF618, TBX2, GATA3, XBP1, SMAD2, TADA2A, TINCR, CCAR1, EIF4G2, PRKCA, PGPEP1,
ZHX3, GOLGA4, FBXW11, EPHA6, REEP5, NFE2L1, TANC2, NRG3, SCAF8, NRCAM, ZBTB4, SPAG7, KRT18, MRPS15, POU2F1, DHTKD1, SLC15A4, LLGL2, RERE, CBFA2T2, DCPH1, SCD, H2BC8, APPBP2, MACROD2,
DPYD, TSC22D1, HIPK3, UBE2K, KIAA0232, ZDHHC9, TEDC1, UBP1, BICD2, PPM1H, MYH10, OLA1, UXS1, KRI1, CSNK1G3, ADGRV1, TRIR, CALCR, BCAR1, UBR3, PCED1B, DAG1, DMXL1, SPATS2, NOLC1,
AHI1, HAUS1, PDIA4, SUSD6, FAM120B, HSP90AB1, GNGT1, KIF24, RBM6, RAD52, BCKDHB, PGP, SFXN2, TBC1D9, DIAPH2, TNRC6B, JTB, DPM2, SLA2, PPDPF, LARP4B, ARHGAP21, PREX1, DIP2C, NEMF,
CCSER2, SEC22A, UBE2R2, SCFD1, CAPN8, EIF4G3, SATB2, RNF213, AHCYL2, GPBP1L1, SH3D19, PLOD2, NRIP1, AFAP1L2, DIS3L, RAB31, SSH1, CELSR1, RNF103-CHMP3, ABL1, NHSL1, MAP3K1, MAN1A1, FOXA1, USP54,
ERC2, GTF3A, SLC12A2, ATP6V0B, SACK1B, USP48, MADD, FCHSD2, HSPBAP1, ELP2, NDUFB9, GSPT1, HDGF, TRIM26, TNRC18, GPRC5A, SLC35E1, PCSK7, PIGU, MSL1, XPO6, FREM2, GPC6, PHTF2, REV3L,
EHMT1, WWOX, MMS22L, AAK1, ZDHHC17, MSI2, UPF2, PTPRG, UGCG, NCOA1, PDZRN3, RBM4B, PPP3CA, PPP6R3, PAPSS2, EVL, SLC4A10, VAPB, TALDO1, SF3B2, MON2, KHDC4, GPR137C, FLNB, RITA1,
ZDHHC16, TNPO3, SIK3, H2AC6, GRHL2, WNK1, TCFL5, R3HDM1, MIB1, HECW2, ADRM1, AGPAT3, ZCCHC7, DST, ACIN1, CERS2, SNX27, CENPU, TMEM60, MYOF, ANKS1B, TOGARAM1, RNF111, HIVEP3, ESR1,
KDM2A, CLDN3, CMBL, ABHD12, ABCC5, DENND4A, ENTREP1, AK3, ZNF236, RPRD1A, KTN1, KIAA1328, ZXDC, STC2, HDAC4, AKR1A1, CHD9, ATP2A2, MFSD11, PARD6B, NOL10, GFM1, LDLRAD4, LPCAT1, PPP2R2C,
NDRG3, FBXL5, BICD1, SLC39A6, ADCY9, STARD13, ARHGAP26, GOLM2, MAPKAP1, SLC30A5, SETD5, G6PC3, RABGAP1, LRPPRC, TMEM150C, XRN1, LARGE1, HSCB, ZNF106, FGF12, FBP1, NIPAL2, ST3GAL2, AKT1S1, BTBD9,
NSMCE2, JMJD1C, DDX23, MTMR3, HS3ST5, ATP6V1G1, TANC1, CNOT4, KRT8, MAN1B1, IRX2, RNF19A, LURAP1L, STK24, SETD2, ZMYM4, CLASRP, ELP4, DHRS7B, COX5B, EXOC6, SPC24, RPS15, PEAK1, LDB2,
AGFG1, ZNF217, DTNA, KIF1B, CNKSR3, FAM193A, DNM1, KANSL1, NRBP1, KIAA0319L, SQLE, ZFAND3, SGO2, RPS6KB1, SLC38A2, ANKRD17, MAP3K3, IARS2, TOP1, CCSER1, PHACTR4, PRDM10, MMP16, THSD4, SUFU,
PCDHB16, ATOSA, USP32, POLA1, PACS1, ANP32B, UBE2B, ERBB4, TDRD3, DNM2, DCAF6, ARMC9, TMEM50B, POLR2E, CEMIP2, GREB1L, JADE3, UBN1, EIF2AK4, PHF21A, STAU2, UBR2

Down-regulated or lower (499):
RAB6A, USP8, RAB10, FOXP1, TRIM56, VSIG10, PARN, STT3B, HNRNPC, MYO1D, HNRNPD, PLXNA4, LDLR, PFKFB3, RPS14, HSPA9, YWHAG, ATAD2, NUP160, MYL12A, EDF1, OAZ1, MACC1, UBALD1, ZBTB35,
FOS, FNDC3A, NLN, ASAP2, RPL7, NRP1, CUL3, ZMYND8, INSR, RPL35A, MPHOSPH10, HNRNPA1, B4GALT1, ADAM17, OGA, AKAP1, SUMF1, TRIM37, EPHA4, PPP4R3A, GABPB1, CMTM8, NCOR1, GFRA1, DDX56,
AZIN1, SEPTIN9, RPL10A, MREG, MECP2, HIF1A, KAT6B, ASAP1, PERP, NECTIN2, UBA2, RASA2, CELSR2, NME1, RPS2, APLP2, UACA, HCFC1, CASK, PNKD, TPT1, DSTN, PKN2, CCNY, ARHGEF10L,
GDI2, WEE1, ASPM, RPL8, RPLP0, RPL15, GNB1, RUNX1, RPS5, CHCHD3, FOXK1, MAPK1IP1L, RPL12, RPL27A, BCAS3, PRR11, BCLAF1, SLTM, SEC23A, NEBL, PARP6, PRC1, RCOR1, ISG15, DNPEP,
RPS9, PRRC2C, MYO10, IVD, TUBD1, WDR36, SPTBN1, KAZN, ZNFX1, PTPRK, PIK3CB, PRKCSH, LDHA, CMIP, GAN, MPP7, ZNF146, SPAG9, NMRAL1, ANKIB1, PPP1R13B, PPP2R5E, SETD7, RHOBTB3, WWC1,
UBE2D3, PBX3, MCM3, SCCPDH, TAC4, SIAH2, RPL6, CARS1, DDOST, GTF2IRD1, TRA2A, SLC2A10, SSR1, NSD2, BTBD1, SGMS1, RPS27, MKI67, BBX, BMP7, FNBP4, PFN1, RPS7, LOC112694756, AGR2,
SLCO3A1, ABTB2, RPL7A, DNAJC1, CUX1, CMSS1, ATXN1, DDX6, PLEC, PRDX5, MYH9, HELZ2, CANX, TMEM160, CLSPN, NAA25, GLG1, ABHD2, KDM7A, EEIG2, DCAF10, MORC2, NOL11, STK39, RABL6,
NAP1L1, PSMA7, VPS72, COMMD1, RPL37, CLIC4, EXOC4, MIDEAS, RAD9A, LITAF, RPS3, CST3, ENPEP, UBE2D2, PTPN3, UBTF, GABPB2, TAMM41, PRPF6, PSPC1, TM7SF2, DYNC1H1, BRIP1, STOX2, SYTL2,
TXLNG, RPL32, CCT3, NAALADL2, SIDT1, CD63, IFI6, GNA14, UGDH, SAMD4B, TAF3, ABCC3, LGALS3, RAB22A, RNF168, USP36, NVL, SENP5, PRKAR1B, BCAS1, RBM3, EVI5, NT5C2, AQR, COL18A1,
POTEF, CCDC32, VAPA, ABI1, NUDCD1, RPS18, RNASE1, TAF1, YWHAQ, NCAM2, NT5C3A, LRIG1, LRP5, PHF14, TK1, VASP, SGCG, PHF12, HSP90AA1, HIPK2, ITGB4, SNX1, METTL2A, PRKDC, ANK3,
YWHAZ, PLCB1, CTTNBP2NL, DOCK1, RPL14, RNF149, ATXN2, SIPA1L3, FKBP5, HSP90B1, MICU1, CTNND2, FERMT2, TMEM209, LCORL, PAWR, GOLPH3L, SRPK2, RPS19, CCND1, CTCF, NPAS3, GALNT10, CBL, RTN4,
ATP5MC1, VCL, ZNF638, KRT80, BRCA1, HEATR1, PARD3, EEF2, PACS2, MAP3K20, CTTN, DHDDS, OST4, MXD1, TTC6, ECHS1, RNGTT, BLTP2, GSE1, THOC2, APBB2, WASHC5, USP13, RHEB, CALR,
H3-3B, SEC31A, MICU2, FLNA, PER2, RPLP1, NOP58, RPS25, ACTG1, RPS27A, TENM3, NELFCD, H1-10, RANBP2, PCYOX1, RBMX, THADA, TMSB10, GAB2, NEDD4L, FOXO1, GARNL3, DLC1, PFKP, TMBIM6,
IRS1, MARK3, GAREM1, IQGAP1, GNA12, EIF1, RPL11, LGALS3BP, GOLGA2, FAU, GRB2, ERBB3, SLC38A1, DCAF7, QSOX1, CARMIL1, CD81, UBTD2, RMDN1, FOXJ3, AKAP9, GAPDH, PDXK, PTPRE, RPS6,
NUMA1, ICA1, ABR, MAGED1, MYO1E, RPS29, THOC7, CTBP2, TMED10, TBCD, TET3, WDR1, TAF4, GOLGA3, LCOR, KYNU, TTC17, AGAP1, PTPRF, TATDN1, MKLN1, MACROD1, AKAP8, RPL13A, MYO5C,
RPL23A, SMYD4, DENND1A, EIF4B, FXYD3, SMURF1, ITGB5, SEZ6L2, GEN1, CORO1B, DAAM1, CCNI, TPM1, TPM4, NAV2, PLEKHA5, XPO1, MCM4, CPT1A, DSCAM, RPS21, SKIL, RANGAP1, SASH1, CANT1,
SYNE2, PGCKA1, SBNO1, FAM120A, MYADM, SAP30BP, FGF13, BOD1L1, RAB40C, PARP14, ETFA, EEF1A2, APRT, AFAP1, RPS11, FANCA, ZFP36L1, ACTN4, BPTF, CHD6, PSMD12, DNMT1, ITGA2, RPL18, RBM15,
ATF5, FZR1, HMGCS1, INO80, TBL1XR1, MGA, CINP, CTSD, RPL37A, IMMP2L, TUBA1B, HDLBP, CLSTN2, YWHAE, CSNK1A1, ASCC3, RPS8, SZRD1, SETX, IFI27, MRPL13, CHD4, RBM39, SRSF4, RPL28,
ETF1, SRRM1, ITGB1, PRRC2B, SUMO2, POLK, RPL30, COX8A, TSC22D2, DNAJB1, CDT1, CHURC1, PGRMC2, UBAP2, ARHGEF12, EXD3, SP3, STAT1, ADGRG6, COMMD10, NCOA3, BASP1, RFWD3, EZR, RPL21,
MDGA2, ODF2, SVIL, ZNRF1, GPATCH8, ARHGAP10, KMT2E, AGO2, SEMA3C, ZC3HAV1, SPIRE1, PIEZO1, UVRAG, ITPKC, SINHCAF, PIAS1, SCAF1, ICE1, HMCN1, EPB41L5, ULK2, JUP, SLC12A9, TMEM87B
